Organism: Homo sapiens
Source: Harmonizome dataset Tahoe Therapeutics Tahoe 100M Perturbation Atlas
Set type: drug perturbation
Association: gene-drug perturbation associations by differential expression of gene following drug perturbation
Measurement: gene expression by RNA-seq

Increased expression (100):
IGF2 HSP90AA1 KPNA4 ZBTB38 NAV1 EXT1 SIPA1L1 PTMA SPOCK1 RCOR1 MYO10 CTNNA1 BICD1 MSN TMSB10 RABGEF1 COL6A3 MAP4K4 CLIC4 RRM2 CD55 VCL MPRIP TPT1 ZSWIM6
ZFAND3 COL5A1 INTS6 PLOD2 MACF1 PDLIM5 HIVEP2 GFPT2 HSPA8 POTEF ERO1A SH3KBP1 ACTG1 WWOX SLC2A3 MYH9 IER3 CRIM1 RPS6 NFKB1 WSB1 SYNE2 DST PITPNC1 FBXO11
CALM1 HNRNPH1 ACTN1 INHBA IQGAP1 IL11 LOC102724023 MLPH GNB1 CD44 NALF1 HOMER1 ATP2B1 CAPRIN2 PDE8A FOSB SFPQ PFKFB4 NFAT5 PRKCA PMEPA1 UBR5 PDE4D S100A10 SETX
CEP128 RALY UBASH3B LHFPL2 AKAP13 IMMP2L PALLD SSH2 NRIP1 PTPN12 JUN ITGA3 SPTAN1 SLC38A2 RABGAP1L STC1 DYRK1A IRAK2 RICTOR SEPTIN9 GRAMD1B EEF1D TOP1 PDIA4 SMC1A

Decreased expression (100):
- GAPDH (glyceraldehyde-3-phosphate dehydrogenase)
- SERPINE1 (serpin family E member 1)
- FN1 (fibronectin 1)
- CDH13 (cadherin 13)
- NDRG1 (N-myc downstream regulated 1)
- TRIO (trio Rho guanine nucleotide exchange factor)
- TENM2 (teneurin transmembrane protein 2)
- FNDC3B (fibronectin type III domain containing 3B)
- UACA (uveal autoantigen with coiled-coil domains and ankyrin repeats)
- LOX (lysyl oxidase)
- SBF2 (SET binding factor 2)
- APBB2 (amyloid beta precursor protein binding family B member 2)
- AHNAK (AHNAK nucleoprotein)
- SIPA1L3 (signal induced proliferation associated 1 like 3)
- GOLGA4 (golgin A4)
- ANKRD12 (ankyrin repeat domain 12)
- CD109 (CD109 molecule)
- ADARB1 (adenosine deaminase RNA specific B1)
- IL1RAPL1 (interleukin 1 receptor accessory protein like 1)
- ERRFI1 (ERBB receptor feedback inhibitor 1)
- ANKRD28 (ankyrin repeat domain 28)
- ELL2 (elongation factor for RNA polymerase II 2)
- NGLY1 (N-glycanase 1)
- LOC112694756 (uncharaterized LOC112694756)
- PDE10A (phosphodiesterase 10A)
- COL6A2 (collagen type VI alpha 2 chain)
- RBMS3 (RNA binding motif single stranded interacting protein 3)
- SLC6A6 (solute carrier family 6 member 6)
- COL6A1 (collagen type VI alpha 1 chain)
- FMN1 (formin 1)
- KLF7 (KLF transcription factor 7)
- CDCP1 (CUB domain containing protein 1)
- OSMR (oncostatin M receptor)
- ZNF292 (zinc finger protein 292)
- ITGB1 (integrin subunit beta 1)
- YEATS2 (YEATS domain containing 2)
- BCAT1 (branched chain amino acid transaminase 1)
- IGFBP3 (insulin like growth factor binding protein 3)
- TAS2R14 (taste 2 receptor member 14)
- HMGA2 (high mobility group AT-hook 2)
- HSP90AB1 (heat shock protein 90 alpha family class B member 1)
- TGFBI (transforming growth factor beta induced)
- CCND1 (cyclin D1)
- RRBP1 (ribosome binding protein 1)
- RBPJ (recombination signal binding protein for immunoglobulin kappa J region)
- LDHA (lactate dehydrogenase A)
- RUNX1 (RUNX family transcription factor 1)
- CCDC91 (coiled-coil domain containing 91)
- TNNC1 (troponin C1, slow skeletal and cardiac type)
- WNT5A (Wnt family member 5A)
- PGK1 (phosphoglycerate kinase 1)
- EFNA5 (ephrin A5)
- CANX (calnexin)
- SAMD4A (sterile alpha motif domain containing 4A)
- ALDH1A3 (aldehyde dehydrogenase 1 family member A3)
- TANC2 (tetratricopeptide repeat, ankyrin repeat and coiled-coil containing 2)
- CLTC (clathrin heavy chain)
- FBXL2 (F-box and leucine rich repeat protein 2)
- LAMB3 (laminin subunit beta 3)
- SFXN1 (sideroflexin 1)
- ANTXR1 (ANTXR cell adhesion molecule 1)
- LIMCH1 (LIM and calponin homology domains 1)
- RASA3 (RAS p21 protein activator 3)
- MMP12 (matrix metallopeptidase 12)
- P4HA1 (prolyl 4-hydroxylase subunit alpha 1)
- FLNB (filamin B)
- ANKUB1 (ankyrin repeat and ubiquitin domain containing 1)
- RB1CC1 (RB1 inducible coiled-coil 1)
- DUSP6 (dual specificity phosphatase 6)
- SPAG9 (sperm associated antigen 9)
- SCD (stearoyl-CoA desaturase)
- SLC16A3 (solute carrier family 16 member 3)
- ETNK1 (ethanolamine kinase 1)
- OGA (O-GlcNAcase)
- GRB10 (growth factor receptor bound protein 10)
- SUPT3H (SPT3 homolog, SAGA and STAGA complex component)
- RARS1 (arginyl-tRNA synthetase 1)
- RPTOR (regulatory associated protein of MTOR complex 1)
- TUBB6 (tubulin beta 6 class V)
- WDFY2 (WD repeat and FYVE domain containing 2)
- NUP214 (nucleoporin 214)
- CALD1 (caldesmon 1)
- PKM (pyruvate kinase M1/2)
- CDK19 (cyclin dependent kinase 19)
- LCORL (ligand dependent nuclear receptor corepressor like)
- TOP2A (DNA topoisomerase II alpha)
- NDUFV2 (NADH:ubiquinone oxidoreductase core subunit V2)
- ZBTB20 (zinc finger and BTB domain containing 20)
- WDR45B (WD repeat domain 45B)
- SGO2 (shugoshin 2)
- SDK1 (sidekick cell adhesion molecule 1)
- BHLHE40 (basic helix-loop-helix family member e40)
- LRCH3 (leucine rich repeats and calponin homology domain containing 3)
- ARRDC3 (arrestin domain containing 3)
- FAM114A1 (family with sequence similarity 114 member A1)
- KDM2A (lysine demethylase 2A)
- FSTL1 (follistatin like 1)
- SPARC (secreted protein acidic and cysteine rich)
- SPATS2 (spermatogenesis associated serine rich 2)
- SHB (SH2 domain containing adaptor protein B)

Set: Lumateperone (tosylate)_HOP62
Lumateperone (tosylate) perturbation in HOP62 cell line (Tahoe Therapeutics)
